Escape X-Inactivation Exits Bias GSE85462 1
Mus musculus, Enrichr library RNAseq Automatic GEO Signatures Mouse

Study: GSE85462
Set type: genes differentially expressed between conditions of a GEO RNA-seq study

Up-regulated or higher (250):
Abca8b Abhd17c Acot1 Acvr1b Adamts7 Adm Ago4 Aif1l Amotl2 Ampd3 Angptl4 Ankrd40 Ankrd55 Antxr1 Aqp3 Arid5b Arrb1 Asrgl1 Atoh8 Atp5pd Atp8b4 Bcl2l11 Bcl3 Bdh2 Bend2
Birc5 Bmper Bptf Brca1 C1qtnf1 C1s1 C1s2 C3 C4b Ca13 Camkk2 Caskin2 Casp4 Casp7 Cbr2 Ccdc9b Ccl2 Ccl7 Cd47 Cdc42ep3 Cdk6 Cdsn Cemip Cfap69 Chst2
Ckap2l Cntnap1 Col18a1 Cp Cpt1a Csf3 Ctc1 Cxcl1 Cxcl10 Cxcl12 Cxcl5 D030025P21Rik Dclk1 Dcn Dcxr Ddr1 Ddx42 Dennd2a Dhrs1 Dhrs7 Dpy19l1 Dram1 Dstn Eftud2 Eme1
En1 Eno3 Enpp2 Nbl1 Epb41l3 Fabp4 Fam237b Fas Fat4 Fbxl20 Filip1l Foxo3 Fstl1 Gga3 Gm18757 Gpatch8 Grb14 Gsdmd Gypc H2-T10 Hcn1 Helz Hexim1 Hp Ifi204
Ifi211 Ifitm1 Ifnar2 Ift46 Il10rb Il13ra2 Il1a Il6st Ism1 Junb Kansl1 Kif7 Lasp1 Lcn2 Limd2 Ltbp2 Macrod1 Man2a2 Map3k8 Med1 Med24 Mgst1 Micall2 Mid1 Mkx
Mmp9 Mreg Mrpl45 Msl1 Mxra7 Naaa Nab1 Nat8f4 Nectin2 Nek6 Nfe2l1 Nfia Nfib Nfkb1 Nfkbia Nfkbiz Nlrc3 Nos2 Nqo2 Ntaq1 Nup85 Osbpl7 P2rx4 Pam Pawr
Pcdh7 Peli2 Pex11a Pgpep1 Phldb2 Pik3r1 Pitpnc1 Plpp3 Plscr1 Plscr2 Plscr4 Pml Pnrc1 Ppm1h Prps2 Prss23 Psmd10 Ptchd4 Pxylp1 Rab32 Rab3c Rab8b Rarres2 Relb Repin1
Rffl Rhbdf2 Ripor3 Rnd1 Rnf157 Rnf213 Rprd1a S100pbp Saa3 Sash1 Sbno2 Selenop Sema3c Serpina3e-ps Serpina3f Serpina3g Serpina3h Serpina3i Serping1 Sh3bp5 Sh3tc2 Siglecg Sirpa Slc11a2 Slc12a2
Slc35b4 Slc39a14 Slc43a2 Slc4a4 Slc7a2 Slco3a1 Slpi Smad6 Smarce1 Snx18 Snx33 Sod2 Xdh Spsb1 Srgap3 Stat5a Stat5b Steap1 Steap2 Steap4 Susd6 Svil Syt17 Tbx3 Tfdp2
Tifa Tlr7 Tmem176a Tmem176b Tmem45a Tmem94 Tnfaip3 Tnfaip6 Tnip3 Traf2 Trp53inp1 Tsku Ttc39c Ttll6 U90926 Ubald2 Vldlr Vsig10l Wipi1 Zbtb38 Zc3h12a Zfp467 Zfp827 Zfp862-ps Zwilch

Down-regulated or lower (250):
Slc14a1, Dusp6, Arpc1a, Pcgf5, Dhrs9, Psmb4, Sptbn1, Cd300lb, Gfod1, Prkg2, Phf1, Ptprm, Fbxl14, Slc6a9, Bcl6, Sgk1, Mafg, Herc3, Slc16a13, Tacc2, Sema3a, Cmas, Tnc, Podnl1, Klhdc8a,
Anxa4, Ubc, Gpc1, Ppargc1a, Ywhag, Rnasek, Hsph1, Ndrg4, Gcnt4, Cblb, Arhgef40, Crls1, Asgr1, Tuba4a, Pdcl3, Tubb2b, Myo1d, Eps8, Mlkl, Lrp8, Eml5, P3h1, Uaca, Tmcc2, Enpp1,
Ndel1, Adamts1, Ammecr1, Anxa5, Psmb1, Esyt1, Lmna, Rassf8, Tomm20, Akr1c18, Selenok, Atp10a, Nmd3, Prdx1, Calu, Psmc1, Plk3, Spta1, Egr3, Ahcyl2, Fdps, Pls3, Mecom, Actg1, Ank,
Inhba, Stc2, Nek7, Psat1, Itga3, Spry4, Pdhb, Usp22, Eef1e1, Lclat1, Nrn1, Sulf1, Ercc1, Efna5, Sms, Psmc2, Ltbp3, Tmem41b, Mllt11, Vip, Ptger4, Sgms1, Dusp5, Ramp3, Pgd,
Ptgs2, Nab2, Ccn2, Sdcbp, Pdia6, Stk40, Col28a1, Mak16, Pde8b, Snapin, Jup, Nr4a2, Maff, Slc17a6, Eif2b3, Net1, Itgb3, Itga8, Msrb3, Asap1, Pear1, Dock5, Ldlr, Hspa1b, 4930523C07Rik,
Vcl, Hmgcr, Ankrd1, Casp3, Mgp, Dixdc1, Slc3a2, Arhgef5, Wnt5a, Gnb4, Cplx2, Il11, Elk3, Aldh1l2, Akirin1, Msln, Hbegf, Mapk9, Slc16a11, Chpf2, Spp1, Etv4, Ppa1, Cd9, Col4a2,
Slc1a4, Atf6, Sema7a, Atp1b1, Dnajb2, Dip2c, Mtcl1, Atf3, Tmed3, Fpgt, Asxl3, Gsr, Irf2bp2, Fosb, Trim16, Myo1e, Sertad4, Ctsd, Ndrg1, Got1, Pla2g4a, Acaca, Ier2, Hmox1, Fut8,
Usp53, Anks1b, Prepl, Map1a, Tmem158, Slc41a1, Rhob, Csrp2, Blvrb, Mboat1, Msmo1, Ddhd1, Emp2, Col4a1, Fzd6, Insig1, Asns, Lbh, Endod1, Cmtm4, Serpinb5, Slc48a1, Pi15, Hspb8, Shc4,
Gas2, Gabarapl1, Pcdh19, Tspan5, Snx9, Calr3, Rab21, Jun, Anxa11, Etv5, Tusc3, Tnfrsf12a, Pdgfc, Fzd5, Prnp, Clip2, Ostf1, Ermp1, Errfi1, S100a10, Synj2, Psmd1, Nr2f2, Cgref1, Angptl2,
Papss1, Surf4, Gss, Klf13, Sertad2, Psmd11, Mrps6, Tent4b, Zxdc, Trak2, Pgrmc1, Rab11fip5, Hspa1a, Ltbp1, Slc25a30, Pakap, Slc10a7, Dkk2, Tob2, Pfn2, Arhgap18, Pla2g7, Mfge8, Cdr2, Hsd17b12
